ZFP42
Homo sapiens, Harmonizome dataset CM4AI KOLF21J CRISPRi Gene Perturbation Atlas

ZFP42 zinc finger protein.  (NCBI Entrez Gene Database, 132625)

Set type: gene perturbation
Association: gene-gene perturbation associations by differential expression of gene A following perturbation of gene B
Measurement: gene expression by RNA-seq

Increased expression (282):
PEX12, LCT, LHX2, OR51M1, LRRC73, SCARA5, FAM107A, ACKR3, SIAH3, ACKR1, BPIFB1, PTGER1, IAPP, TNFAIP3, TNFSF10, SPOCD1, PRSS51, TSPAN16, EXD1, FCER1G, RHOJ, BTBD19, PNLDC1, CLIC2, CCL25,
MAP1A, TMEM121B, NXPH3, RTN4RL1, LMNTD1, F10, TRPC5OS, PLIN4, CD160, LILRB3, MAGEA2, FFAR4, SLC46A3, LOC105378220, OR2A42, TMEM151A, CNTNAP4, DRICH1, TNNI1, CDKN2B, LMO1, GDNF, MISP, LRRC61, NLRP2,
ATOH1, PRDM12, TPPP, NWD2, RBP4, SPINK14, IDUA, GNG13, TCHHL1, ASPA, USP50, LCN15, LRRIQ4, PSCA, CD68, F2, CD22, CTRC, TEX53, PROZ, BDKRB1, XKR3, GATA2, SDR16C5, TUBA4B,
CCDC42, CSF1, HNF1B, ACE2, MLN, DUSP8, MAP3K4-AS1, CFAP97D2, CD8B2, CTXND1, CIBAR2, CFAP107, FNDC11, DUSP29, AJM1, GBP3, ARHGAP15, SPDYC, ACTL8, TMEM229A, ERAS, TAS2R31, P2RY2, TAS2R5, TPBGL,
SLC6A19, LY86, DNAJC5G, IFIT2, CCDC13, FAM186B, LEF1, NHLRC1, CYP3A4, TMEM235, SLC22A25, CALCA, C3orf80, DAO, TSGA10IP, SLC6A2, ACSM1, FNDC1, KRTAP5-10, ERICH6, RGS11, ITGA8, MAMDC4, AQP6, CRYBB2,
CLRN1, CCDC154, IL17REL, VAX2, OR13A1, RUFY4, CMTM2, KCNC2, ERMN, SMIM22, DCAF12L2, STAB1, APOC2, S100Z, NPFFR1, IP6K3, PSG8, PLA2G2A, LMX1A, TTC22, SMPD3, TMEM255A, SLC17A6, GJC3, SLC17A8,
ITGA11, TEX12, CPA5, BAHCC1, AGXT2, OR52K1, VWA3B, VWA7, ISL1, TEKT5, P2RX2, LRRC24, KCNK15, LIMS3, DNAH8, GH1, MT1A, TMIGD2, NPAS4, FGF10, RHAG, ITPKA, CETP, PPP1R3C, CLCNKB,
SLC34A3, TBC1D28, KANK4, IHH, VWC2L, SHOX, IL17B, MYOZ2, GPR171, ANKDD1B, ZNF792, DZIP1L, TP53, ASNSD1, IRAK1BP1, AKR1C1, PSPN, SPDYE16, CNTN2, LENG9, C4orf50, STK31, GSTM2, SLC46A1, SCYL3,
ARL5B, DOLK, PARP16, NDUFS8, NPHP3, SPICE1, ADAM32, PLXNA3, CRYL1, SLC45A3, RNH1, ABCC5, SCAMP1, TMEM160, SAR1A, TBCCD1, ALG10, ACTA2, XYLB, MISP3, CACNG2, DDX43, ZGLP1, SOD1, GNG4,
C16orf96, EIF2B5, RAMACL, SMTNL1, LDHAL6A, DEGS2, C17orf114, KMT2B, DNAI2, TOMM70, CCNA2, SIL1, EPHB6, RASSF9, TAOK3, TIRAP, RFTN1, KHDC4, INPP4A, NIT2, SEC24C, DYNLT1, PPIB, OSBPL3, CBARP,
MMP17, GFOD1, MMADHC, PABPC1L, RHOBTB3, RBAK, MRPL47, STYXL1, XPNPEP1, RAB29, NAALAD2, DHX33, C8orf58, DNAAF10, KCND2, MIEF1, SSBP2, CACTIN, MBD4, DFFA, GPR39, WDHD1, SCD, DIAPH2, P3H3,
PLCE1, MPV17L, CDC37, MRPL18, SKA1, YDJC, RAD54L2

Decreased expression (112):
NBPF10, SLC25A48, ATP10B, CDNF, NME5, C19orf73, LRRC56, EIF3CL, POTEJ, NEU4, CATSPERQ, RUNX3, PM20D1, CLNK, ANPEP, CHADL, TFCP2L1, CD38, TRIM72, HEPHL1, AQP4, CYP2C18, CD248, ARMH2, TERB1,
TRPA1, EBPL, SFRP4, HAL, F11, CDHR4, FAM222A, APCDD1L, GLDN, MGLL, FBXO24, GRK5, GRIP2, DGCR2, WASF3, TIMM21, SLC16A7, CYCS, TGOLN2, KCNIP2, ZNF324, CA3, ARMC12, CAPN11, ACOT6,
NFIC, ATXN7L2, SPTB, SART1, GPR37, SCGB2B2, PLK3, PAN2, ZNF519, TRIM22, ERCC3, RPS3A, NR2F6, DPY19L1, TSNAX, CYBA, NFATC2IP, SFI1, RAC2, SNAI1, HSD17B8, UCMA, SKA3, NPAT, TXN2,
PIK3C2B, MTNAP1, EIF4A1, FGD1, IRF7, SLCO1B1, ZNF619, CCL2, MKNK2, B3GNT7, KLC4, TXNDC9, FBXO22, ZFPM2, RAE1, TYW3, SAFB2, CDH23, FSD1, RPL15, SRPK2, TRIP11, HIVEP2, SRSF6, DOP1B,
SCYL1, TMSB15A, PREB, PI4K2A, ZBTB37, MIX23, DAZAP2, PLAGL1, TMCC1, SAC3D1, COPRS, SPTAN1
